Organism: Homo sapiens
Source: Harmonizome dataset Tahoe Therapeutics Tahoe 100M Perturbation Atlas
Set type: drug perturbation
Association: gene-drug perturbation associations by differential expression of gene following drug perturbation
Measurement: gene expression by RNA-seq

Increased expression (100):
- DDX1 (DEAD-box helicase 1)
- COL3A1 (collagen type III alpha 1 chain)
- FAM13A (family with sequence similarity 13 member A)
- SCD (stearoyl-CoA desaturase)
- HSP90AB1 (heat shock protein 90 alpha family class B member 1)
- MSI2 (musashi RNA binding protein 2)
- HSPA5 (heat shock protein family A (Hsp70) member 5)
- SEPTIN9 (septin 9)
- REV3L (REV3 like, DNA directed polymerase zeta catalytic subunit)
- ZMIZ1 (zinc finger MIZ-type containing 1)
- RBPJ (recombination signal binding protein for immunoglobulin kappa J region)
- AKAP12 (A-kinase anchoring protein 12)
- TIPARP (TCDD inducible poly(ADP-ribose) polymerase)
- PKM (pyruvate kinase M1/2)
- PCBP2 (poly(rC) binding protein 2)
- CD46 (CD46 molecule)
- MEF2A (myocyte enhancer factor 2A)
- CADM1 (cell adhesion molecule 1)
- MYH9 (myosin heavy chain 9)
- FNDC3B (fibronectin type III domain containing 3B)
- WAC (WW domain containing adaptor with coiled-coil)
- VIM (vimentin)
- AKT3 (AKT serine/threonine kinase 3)
- LPP (LIM domain containing preferred translocation partner in lipoma)
- KDM3A (lysine demethylase 3A)
- HELZ (helicase with zinc finger)
- NDRG1 (N-myc downstream regulated 1)
- DDIT4 (DNA damage inducible transcript 4)
- SETD5 (SET domain containing 5)
- SQSTM1 (sequestosome 1)
- GNPDA1 (glucosamine-6-phosphate deaminase 1)
- EEF2 (eukaryotic translation elongation factor 2)
- RPL3 (ribosomal protein L3)
- SMAD3 (SMAD family member 3)
- AHRR (aryl hydrocarbon receptor repressor)
- SSBP2 (single stranded DNA binding protein 2)
- ATP2B4 (ATPase plasma membrane Ca2+ transporting 4)
- XPO1 (exportin 1)
- SOX9 (SRY-box transcription factor 9)
- ERO1A (endoplasmic reticulum oxidoreductase 1 alpha)
- WDR45B (WD repeat domain 45B)
- PPARG (peroxisome proliferator activated receptor gamma)
- IGF1R (insulin like growth factor 1 receptor)
- COL4A2 (collagen type IV alpha 2 chain)
- ENO1 (enolase 1)
- ANXA2 (annexin A2)
- RNF145 (ring finger protein 145)
- ARID4B (AT-rich interaction domain 4B)
- FAM168A (family with sequence similarity 168 member A)
- TOP1 (DNA topoisomerase I)
- COL4A5 (collagen type IV alpha 5 chain)
- GPHN (gephyrin)
- VCAN (versican)
- NME2 (NME/NM23 nucleoside diphosphate kinase 2)
- SNRNP200 (small nuclear ribonucleoprotein U5 subunit 200)
- RAD23B (RAD23 nucleotide excision repair protein B)
- PRKAR1A (protein kinase cAMP-dependent type I regulatory subunit alpha)
- KMT2C (lysine methyltransferase 2C)
- CTNNA1 (catenin alpha 1)
- FDFT1 (farnesyl-diphosphate farnesyltransferase 1)
- ZFP36 (ZFP36 zinc finger CCCH-type)
- FDXR (ferredoxin reductase)
- IGSF9B (immunoglobulin superfamily member 9B)
- TMEM123 (transmembrane protein 123)
- PTMA (prothymosin alpha)
- ZFP36L1 (ZFP36 like 1 zinc finger CCCH-type)
- ERRFI1 (ERBB receptor feedback inhibitor 1)
- SEC31A (SEC31 homolog A, COPII component)
- HSP90B1 (heat shock protein 90 beta family member 1)
- NUFIP2 (nuclear FMR1 interacting protein 2)
- GRB10 (growth factor receptor bound protein 10)
- ARMC9 (armadillo repeat containing 9)
- MARCHF6 (membrane associated ring-CH-type finger 6)
- B3GALT1 (beta-1,3-galactosyltransferase 1)
- RPL35A (ribosomal protein L35a)
- APP (amyloid beta precursor protein)
- GPRC5A (G protein-coupled receptor class C group 5 member A)
- SLC35F3 (solute carrier family 35 member F3)
- NUP58 (nucleoporin 58)
- KDM6A (lysine demethylase 6A)
- XPR1 (xenotropic and polytropic retrovirus receptor 1)
- RPS6KA3 (ribosomal protein S6 kinase A3)
- EXT1 (exostosin glycosyltransferase 1)
- ZNF148 (zinc finger protein 148)
- SOS1 (SOS Ras/Rac guanine nucleotide exchange factor 1)
- PPP1R15B (protein phosphatase 1 regulatory subunit 15B)
- BCAT1 (branched chain amino acid transaminase 1)
- PDIA6 (protein disulfide isomerase family A member 6)
- UBAP2L (ubiquitin associated protein 2 like)
- FCHO2 (FCH and mu domain containing endocytic adaptor 2)
- OAZ1 (ornithine decarboxylase antizyme 1)
- SLC8A1 (solute carrier family 8 member A1)
- POTEF (POTE ankyrin domain family member F)
- ESYT2 (extended synaptotagmin 2)
- PUM2 (pumilio RNA binding family member 2)
- ADAR (adenosine deaminase RNA specific)
- ARHGDIA (Rho GDP dissociation inhibitor alpha)
- FTH1 (ferritin heavy chain 1)
- GNA13 (G protein subunit alpha 13)
- TRIB2 (tribbles pseudokinase 2)

Decreased expression (100):
IGF2, GAPDH, TLE4, SYT1, NRG1, TPST1, BPTF, LINGO2, TMTC2, VMP1, NCAM2, MBTD1, ASH1L, ITPRID2, CHD9, NALF1, PTPRD, LGR5, JMJD1C, UNC5C, PRKRIP1, GBE1, PTPN13, BICD1, SMYD3,
HAND2, LIMS1, GPATCH8, BCAS3, DPH6, LUC7L3, HERC4, FMN1, SLIT2, CLTC, ANKHD1, PRKCA, RBMS3, ZNF207, CD55, RPS2, PIBF1, IFI16, ANO6, EP300, SLC38A2, HMBOX1, ARID5B, KLHL13, MBD5,
LIMCH1, EPRS1, MBNL2, FNDC3A, ANGPT1, FAM193A, TMF1, MEIS2, ZNF804A, CEP170, PPFIBP1, CSNK1A1, PITPNC1, STAT1, CDC42BPA, FBXL20, PABPC1, LPIN1, EXOC4, THBS1, ACTG1, PELI1, HNRNPC, HMGA2, TRIO,
UBE2D2, LRFN5, CEP95, DUSP10, EIF1, MAP1B, RPL38, KPNA4, ANTXR1, DCAF10, RPS6, GOLGB1, NME7, ATRNL1, PCTP, SMG7, ARHGAP32, RPL7, PARD3, RC3H1, ANKS1B, MYO9A, BAZ2B, AKAP13, ADGRG6

Gene list: Dapagliflozin ((2S)-1,2-propanediol, hydrate)_CHP-212
Dapagliflozin ((2S)-1,2-propanediol, hydrate) perturbation in CHP-212 cell line (Tahoe Therapeutics)
